TGFBR1 CPC014 SKB 24H:BRD-K37720887-001-01-1:10
Homo sapiens, KEA3, L1000FWD kinase drug targets library

Content: genes that change under drugs that target the kinase (L1000)

Genes (426):
YWHAE, FABP4, CLTA, PNPLA4, RPS4Y1, CYP4B1, PHACTR2, ACAN, PON2, CCL5, ANO1, ARHGAP32, ACAT2, COL1A2, DDIT3, PHB2, LAMC1, FCGBP, TSPAN4, UFL1, DHCR24, EIF5A, COL6A1, ABCA8, TFF3,
OLFML2B, KDM6A, NR4A2, CXCL9, PTPRC, SPON1, KIT, SCRG1, ERAP2, TNC, MTSS1, ADAMTS1, GATA3, ICAM1, ZNF264, MPPED2, CAPZB, PON3, LY96, COL4A6, SRPX, SCNN1A, PTGDS, TTN, MYL6B,
CES1, MCCC1, SLIT2, CALD1, HAPLN1, PEG10, TIMELESS, GDPD5, MAPT, TENM1, KCNJ2, TRAM1, SATB2, FBXO11, ARL4C, COL14A1, TSPAN8, ATP11B, CCNB2, G3BP1, MELK, TXNIP, HBB, FOXD1, STEAP3,
VCAM1, LMO3, MED1, KRT6A, LAMP3, CEMIP, THBS1, TENT5C, PRKCA, TM4SF1, USP15, DCN, CD24, TGM2, CDC42BPA, SUSD6, SRGN, SCAMP1, PCDH9, DPT, DEPTOR, IQGAP1, PRRC2C, MN1, ID1,
SULT1C2, ID3, RGS3, SPIN1, DDX17, AK2, SPEN, SCGB2A1, MEF2C, CELF2, GPRC5A, FABP1, RPS11, FZD7, NTS, NEDD4L, SFRP4, ACKR3, TTC3, IGFBP6, RPL31, SFTPA2, PLA2G15, BASP1, TPR,
JPT1, PDZK1, IL32, PCCA, MAGEA6, AKR1B10, DDX3X, HMG20B, SFTPB, STX1A, UBE2N, CSRP1, SLC39A14, LAMA2, DACT1, RUNX1, OPN3, CCL20, TEAD4, SELENBP1, BHLHE41, ZFP36L2, ALDH1A1, RIMBP2, CD83,
CAT, IFI6, CERS6, UNC13B, DDX3Y, GGH, DYNLRB1, SLC75A1, TNNC1, IGKV3-20, GIMAP4, PYCR1, CXCL5, FXYD3, ENDOD1, H1-0, EIF1AY, THBS4, HERPUD1, HES1, MARCKS, LRP12, KRT23, ZYX, SLC26A2,
S100A8, XAF1, KDM5D, SORBS1, PLAUR, AQP3, TNFSF10, STX12, WASL, CSTA, GPM6B, PRDX2, GAS6, RRAS2, CRELD2, APOD, IFITM3, ZNF468, ZNF586, GSTP1, NRN1, LY6E, NID1, CWH43, ABHD2,
MAST4, KRT5, MFHAS1, COMP, RRAGD, SLURP1, CXCL14, TBC1D31, KRT81, LBP, DCTD, CLDN10, CLIC3, JUN, ACTA1, CAST, ACP3, CCND2, KANK1, IL6ST, LDHB, TM7SF3, IFITM2, BEX3, RRS1,
HOXC6, BIK, VEGFA, HP, TIMP3, NBPF10, KL, RPS21, MAGEA3, CADM1, COL3A1, RPA3, ZCCHC14, MTARC1, PDP1, ATP1B1, UAP1, KRT19, TPBG, CYP1B1, CCNG2, CYB5A, PENK, CXCR2, NEBL,
INHBA, CLIC4, TRIM14, RCN3, FABP5, TRIB2, BCHE, FN1, MAOA, IL13RA2, SPARC, ADAM28, AMIGO2, NCOA3, HPGD, DSG1, UGCG, CD9, DENND5A, FOLR1, EHBP1, ENPP1, CXCL13, SFTPD, ALDH3A2,
KRT1, EPHA3, OSBPL1A, LOX, MMP9, TBX3, CCDC88A, MX1, ITGB6, PLOD2, TES, S100A7, FXR1, PPP1R13B, ADH5, TACC2, BST2, TNFRSF11B, CD320, IGFBP3, SMC5, DDR2, SULF1, TLR4, ZNF165,
PRRX2, SPTSSA, CACNA2D2, PLEC, ANXA3, UBXN4, AHNAK2, TSPAN13, STK10, PLPP2, RDX, HNRNPU, MAP7, SERPINB3, SMC3, ALOX5AP, ACSM3, BPHL, CDC27, COL1A1, PGD, CRYBG1, GMNN, KRAS, CPNE3,
PGGHG, CDH2, TCTA, NDNF, TFPI2, SPARCL1, TUBB2A, PALLD, IFIT1, XIST, MRPS16, GFAP, KLK6, PROM1, CGRRF1, MPZL2, SF3B1, CDH11, DST, CCND3, PSPH, PNMA8A, EGR3, SFTPC, ATP13A3,
ARHGAP6, HMOX1, GATA6, TPM2, CPD, HOPX, COL11A1, CD99, SMC1A, SLC30A1, GOLGA8A, LCK, ANXA11, CFD, NKG7, PDGFC, BTBD3, TACSTD2, RAB11FIP2, SOX4, NEDD9, SIRT3, TCEAL9, BNIP3L, CDC25B,
ADH1B, TMEM47, ZBTB16, NOTCH1, RNASE6, ST6GAL1, LTBP2, FKBP11, ODC1, RTN4, ANGPT1, COL4A5, PTPRF, CXADR, USP9Y, ZEB1, AMMECR1, CP, KLHL41, BBX, IGL, TTTY15, COL5A1, ATXN1, SHISAL1,
NFAT5, IER3, ALDH5A1, PRKCB, DRAM1, SEC14L1, MMP13, GALNT7, CTSZ, OLFM1, WNT5A, GIMAP6, GYPC, SMAGP, KMT2A, PA2G4, NOP16, POLR2L, RBP1, KPNA2, ANKRD36B, DUOX2, SLC1A4, LCN2, EYA2,
PTGER4
